# CPC006 THP1 6H-imd 0354-10.0

Organism: Homo sapiens
Source: Enrichr library LINCS L1000 Chem Pert
Set type: genes differentially expressed after treatment with a drug or compound
Resource: https://clue.io/

Up-regulated or higher (71):
AASS ABCA4 ABCA5 ABCA6 ADAMTS7 ADCY2 AFF1 APMAP APOOL ATAD2 ATG12 ATP2B1 ATP2C1 B9D2 BCL10 C1QA C1QB CALU CAPG CCL5 CDC14B CDH3 CLTA COLQ CTBP1
DKK3 DNMT1 DNTTIP2 DYNC1LI2 EFCAB11 EHMT1 ENDOU ENPP1 EPAS1 EPHA3 EPS8L1 FBXL12 GCLC GOLGA1 GUF1 GYS1 H2BC8 HLA-DRA HLA-DRB4 HUNK HUS1 IGFBP1 IL13RA1 ITGB2 JPT2
KIR2DS3 MAPK8IP2 MIA2 MTMR2 NOP14-AS1 NOX4 NPRL2 OGFRL1 OTUB1 RBPJ RPL21 SASH3 SFRP1 SSBP2 STX1A SUB1 TAF4 TMEM230 TSKU ZNF10 ZNF132

Down-regulated or lower (33):
AAGAB, ACAT1, ACOT7, ACTL7A, ACVR1, ASS1, ATXN7L1, CAPRIN2, CLTB, COL18A1, CPNE6, CTSD, DNAJB6, DPY19L2P2, EIF4EBP1, ERBB2, ETHE1, EVA1B, GM2A, GNAQ, GOLGB1, GRN, HOXD10, IARS2, INPP1,
ITSN1, PDLIM1, PIN1, PNKP, QTGAL, RECK, RMC1, ZNF821
